Organism: Homo sapiens
Source: CM4AI KOLF21J CRISPRi Gene Perturbation Atlas, Harmonizome

Up-regulated genes (254):
VCX2, KCNK4, TSTD1, VCX3B, LRRC43, PLA2G4D, RANBP3L, INCA1, P2RY13, CRYGA, ARGFX, CHRFAM7A, FKBP2, GDA, CLEC5A, DHRS9, LRRN4CL, SRMS, FAM180A, ABCD3, CPA1, CD1D, TNFRSF13B, TPH2, CCNC,
GSG1, ZNF98, TPRX1, OR1C1, ALAS2, STOML3, PLSCR1, VPS4B, APOA2, DIPK1C, MYLK2, ASCL2, C3orf22, NPW, BCAR3, CLEC14A, SBK2, ZNF830, CASQ1, POMC, ZWILCH, RNF43, SPINK7, LRRTM1, DIPK2B,
TTC22, CABS1, C5orf52, POU2AF1, TMEM52B, PRSS57, GLYATL1B, KRT17, PKP1, SERTM1, C10orf67, LYZL4, POTEE, ZIC4, MLN, KCNH3, ATF7IP, GOLGA6L4, AQP1, PDZRN4, SOSTDC1, TRIM15, LLPH, NDUFS1, SFTPD,
SAMD9, FGR, HK3, SLC39A7, LOXL4, SYT8, SCNN1D, GPR85, OR4D9, PNPLA7, C1orf115, PTGER3, PRXL2B, ALLC, PLA2G4E, MAB21L1, OR2AT4, CAPN5, WDFY2, MYPN, ASIC4, GJD4, CDC34, FBXO22, AKR7L,
ADGRF4, DLX3, PTPRK, FAM3D, APOC2, CPHXL, C8G, RAD9B, PCDHA7, MGAT4C, RAB42, TREM2, GPR26, MGP, CORO1B, RPF1, SYNE3, DRICH1, TTC9B, CST1, KBTBD13, SLC2A11, CST4, ACVRL1, EGR2,
COX8C, SLFN13, CPLX3, SPINK13, MOS, GRM6, IL2RB, MSANTD1, SIAH3, CHRDL2, HSPB9, EFCAB3, TLE6, BATF, FFAR1, OTP, CALML6, KCNC2, PRAP1, MORC1, TAS2R1, NXN, TEX46, SQOR, DNAAF6,
CEACAM16, KCNJ9, DGCR6, MPIG6B, ELK1, ARSF, PCDHA5, RTP4, MEIKIN, TAS2R5, ING2, PMP2, HBZ, ZC2HC1C, COX6A2, CLDN2, C2CD4B, SOX14, ABCD2, TKTL1, EPCIP, UBE2L5, SETSIP, GPR34, THAP12,
RAET1E, DIRAS3, CXCL14, PGM1, CNPY1, STRIP1, SCEL, ITGB3, DRC5, DSPP, ST6GALNAC1, HLTF, SLC45A1, TBX19, COPZ2, RHEX, RNF185, TIGD1, FMNL3, ITIH2, SLC44A2, PCDHGC3, TPPP, NKAPD1, GPD1,
TFPT, DND1, ALB, SCN10A, KL, TCERG1L, TLR6, LGALS14, FADS6, EPHB3, DNAH10, NWD1, CALHM3, GDF10, CKM, GALR3, FBXL17, RAG2, NUDT18, MS4A7, TRNAU1AP, GAST, INSIG1, KRT3, AKAP8L,
RFPL3, LIX1, CD53, RER1, TLX2, CAPN9, N4BP2, MAP3K19, MR1, ZNF549, ANKRD34A, H2AC1, ACSL1, LTA, ERN1, PLCH2, PCDHGC5, TMPRSS7, SLC26A1, C18orf63, P3H4, GNG13, IL2RA, ISLR, TEX11,
KCNA3, LETM2, NXF2, IL17B

Silenced gene: ZNF121
